Organism: Homo sapiens
Source: Enrichr library LINCS L1000 Chem Pert
Set type: genes differentially expressed after treatment with a drug or compound
Resource: https://clue.io/

Up-regulated or higher (176):
CASP1, NPHP4, HCG4B, LSM14A, C2orf72, ITGA2, LY75, DR1, WASHC3, ZNF821, PTGES3, CEP76, HDGFL3, GOLGA1, ITGB4, TDRD3, KPNA3, SLC35A1, KAZN, LMX1B, BNIP3L, OR10J1, BRD3OS, NRP1, C2CD5,
CTTN, MAP4K5, NPRL3, ASMTL, MIS18A, FRZB, PIGF, PPP1R9A, CCND2, BCKDK, PAX4, ZSCAN2, PLCE1, CLDND1, OGFRL1, PROM1, TCF12, NCR3, HADH, IRS4, IDS, ADCY9, TCF3, ATP11B, DCAF11,
LDB1, FOXC2, C2orf68, PPP1CA, COLGALT2, NQO2, XK, PTPRC, CAST, HAVCR1, HUNK, ETF1, RPA1, APRT, TM4SF1, FZD1, KIF17, TOR1AIP1, BHMT2, ZXDB, MARS1, IL12A, WSB2, APOOL, ZWILCH,
AKR1B1, ODR4, CNPPD1, ARMC1, SYNRG, HGD, ITGB5, NRXN2, HSPG2, AP2S1, IDUA, KLHL26, CLCN4, ZNF329, CPOX, ZSWIM1, ARSD, ZXDC, CYP51A1, IGHM, PCLAF, POU3F2, TMEM97, KLK13, IL27RA,
GNG5, REEP4, BCL10, ENTPD4, ATOSB, RNH1, EDA2R, PKLR, IL22RA1, DYRK2, RREB1, UBE2C, SHTN1, ZSWIM8, NBR1, DTNA, C21orf91, COQ8A, ZNF132, ATP2B1, AKTIP, ITGB6, IQGAP1, CACTIN, DBP,
COPS7B, KCNMA1, ABI2, QTGAL, ZWINT, PSMB4, MNAT1, PNOC, ERG, SLC5A6, ZKSCAN4, TRPM3, ADH5, CLEC10A, P4HA2, EI24, C5, INPP5B, FBXO24, HUS1, ANKRD26, KCND3, ATP5F1D, TBC1D1, EPHX2,
ALG12, ABI3BP, MAGOHB, PTMA, COPS8, SPAG1, LCN2, ZSCAN5A, WNT7A, DDB2, NPEPL1, GAPDH, DGCR6L, BFSP2, NOS3, ALPK1, NTRK2, ITIH4, ATP2B3, CD244, CPD, AP1S1, NEU2, C1orf56, ADCK2,
GRIA3

Down-regulated or lower (127):
ADAM5, FOXO4, CADM4, CD47, GPR25, BLOC1S1, NPEPL1, BECN1, BLNK, DAG1, ANKHD1, FOXO1, CD86, NENF, SPOCK3, PRG4, HROB, PPP1R17, DSCC1, CENPC, MBD1, HESX1, SATB1, MAMLD1, FAT1,
PCM1, CHIC2, OR7C1, ALAD, LYRM1, NRAS, CTRB2, FOXA2, OSGIN1, BABAM2, ARRB2, GNLY, ASGR2, ARMC8, FBXW4P1, IFT74, BTN3A1, GNPTAB, ICAM3, MELK, ATP8B4, HTATSF1, KIAA0319L, ATP6V1D, H2BC9,
RTL10, ARSB, TFDP1, C3, ADA, DEGS1, ADORA1, NR1I2, XBP1, GARNL3, EGFR, CIB2, CLDN9, KXD1, LAMA3, PPIB, BCAT1, NGRN, H2AC8, H2AZ2, AAK1, FUBP1, EML3, DNAJC1, PPIC,
CD63, SLC19A4P, FBXO5, CCR10, TGM1, OARD1, APPBP2, GK, GPX7, FGF18, IL1B, FKBP4, HAMP, PHKB, ATG12, BCAT2, SDHB, DNAAF2, DCAF8, FERMT2, CHST2, NMT1, TUBB6, EPAS1, DAXX,
BACH1, RFC2, CDH18, CEP164, ASB1, AGPAT4, PSME2, RPN1, CXCL3, RALA, ARHGAP25, CASP10, GOSR2, OXCT1, GUCY1A2, GOLGA2, CUL9, CD84, PPID, C22orf31, AGK, PLA2G15, B3GALT1, GM2A, STAT5B,
PGM1, ATP2C1

Gene set: CPC005 A549 6H-purvalanol a-10.0
